Organism: Mus musculus
Source: Enrichr library HDSigDB Mouse 2021
Set type: gene signatures collected for Huntington's disease research
Resource: https://www.hdinhd.org/

Genes (1616):
Hipk3, Hmces, Il17rb, Cdh19, Ccar1, Dnajc6, Gsto1, Tulp4, Ccdc85a, Cbx8, Lysmd1, Lrrn1, Traf4, Gpn3, Tmem91, Terf2, Ebp, Chd3, Arih1, Mettl27, Cct6a, Pcdhga3, Pex19, Flii, Atxn3,
Praf2, Rel, Tmtc1, Thy1, Ahrr, Psmc4, Wwp2, Tnpo3, Rbfox2, Edem1, Acy3, Nphp1, Arhgef10, Phactr4, Bbx, Cep164, Chd9, Sin3b, Fkbp1b, Abcb10, Ids, Samhd1, Smc2, Nfyc, Acbd3,
Cdkl1, Crb1, B3gat1, Gpd1l, Trpc4, Slc25a38, Dsel, Hmgn3, E2f2, Poglut2, Scn3b, Acin1, Fbxo21, Agk, Ocrl, Cryz, Prepl, Clcn4, Marchf1, Ndrg3, Bcl2l13, Wdr45b, Fahd2a, Rraga, Sat2,
Fyb2, Chkb, Upp2, Adamts6, Dusp15, Myt1, Dusp23, Nyap2, Dclre1b, Carhsp1, Anxa9, Srp9, Tbc1d9b, Htra3, Czib, Pan3, Nipal3, Stambpl1, Pcdh11x, Pcdhga1, Psmb7, Usp9x, Tnpo1, Snx21, Cybc1,
Ppp2r5e, Magi1, Armcx4, Apmap, Mro, Armcx6, P2rx7, Usp34, Plxna3, Slc1a6, Rabepk, Kif21a, Rgs13, Plpp2, Hcrtr2, Exoc7, St7, Slc16a14, Rad18, Arid5b, Lonrf2, Ccdc71l, Fam3c, Serac1, Ubr2,
Cxxc4, Hhip, Ifnlr1, Cep170, Dsp, Gpr17, Gpr85, Maoa, Degs1l, Stk36, Prkab2, Spc24, Dhrs4, Ogfod1, Ssr4, Heatr1, Usp13, Cisd3, Cmas, Smpd1, Tmem186, Wsb1, Fgf1, Hexim2, Golga3,
Gpr173, Sqstm1, Crebbp, Pik3r1, Hspa13, Clcn7, Atp6v0a1, Greb1l, Col25a1, Nono, Dnajc15, Srgap3, Hsd17b4, Med24, Dync1h1, Tceal3, Armcx1, Tmem43, Atrx, Nom1, Map3k7, Plpbp, Emd, Morn4, Prickle2,
Anxa7, Uevld, Dedd2, Pcbd2, Mest, Klhl20, Hcn1, Apaf1, Hhipl1, Pcdha4b, Cdh18, Kansl1, Dyrk1a, Eef1a1, Col6a2, Thrap3, Atcay, Kmt2c, Maged1, Arl10, Zcchc12, Fam120b, Fstl5, Mrrf, Snx10,
Eola1, Tmem209, Lcmt2, Tmed8, Has1, Rassf8, Ipo9, Mindy1, Sema3d, Xrcc2, Cep135, Col11a1, Cdc23, Cnrip1, Pou3f4, Polr3a, Cklf, Arhgap26, Ubxn4, Kcng1, Hk1, Csmd2, Myadm, Slc2a3, Rab21,
Prrg3, Syp, Vac14, Cetn2, St6galnac6, Morf4l2, Gne, Nsun7, Mycbp2, Rps6ka6, Cnpy4, Dcbld2, Asxl3, Slc12a2, Tctn2, Galnt10, Pcnp, Ppp2r3a, Heatr5b, Med12, Eif3d, Tmem117, Slc7a6, Ppip5k2, Ptgs1,
Rnf168, Mdm4, Senp1, Stam, Stx17, Gpm6a, Vbp1, Zmpste24, Tekt5, Dlg1, Zc2hc1a, Ift80, Cdh15, Nudt6, Arfgef2, Jam3, Susd4, Fbl, Pcdhga4, Vezt, Champ1, Mgat2, Oprl1, Abhd1, Cd200,
Zcchc2, Psat1, Rexo2, Smim24, Ggh, Tet2, Ssh1, Pofut1, Dpp10, Ece2, Wdr27, Zfand2a, Ube2t, Sult2b1, Grb10, Syn1, Mvb12b, Msl3, Anapc5, Slc36a4, Abcb4, Coro1c, Lrrn3, Pcdha6, Pim2,
Trip11, Nell2, Slc38a7, Enah, Tnnt2, Mia3, Qsox1, Sned1, Vps35l, Rimbp2, Faxc, Gcsh, Tma16, Macrod1, Rnf25, Lpp, Ncoa2, Ctc1, Rasal2, Ptpro, Minar1, Mblac2, Pdha1, Rpl3, B4galt6,
Aqp11, Cnmd, Pigu, Pfn2, Kif16b, Ipo8, Unc13b, Smyd4, Chdh, Atp6v1g2, Nup93, Glyr1, Foxp4, Polr2m, Usp39, Dop1a, Prim1, Armcx3, Mamld1, Brox, Rnf43, Mgat4c, Usp47, Ptpre, Dhx37,
Alg2, Sfpq, Tbc1d22b, Ywhag, Bivm, Baz2b, Glra2, Plcxd2, Gnai1, Cdo1, Nup107, Entpd4, Scaf11, Gtf3c6, Plekha1, Riok2, Lrch3, Mtss1, Lig1, Wdr41, Elp2, Scaf4, Gnaq, Irak3, Stk24,
Smoc1, Tmem59l, Smim10l2a, Ipp, Pcdhga10, Samd12, Lnpep, Wdr1, Taf9b, Acad9, Clvs2, Ehbp1, Il13ra1, Pcdhb2, Eya4, Pcdhgb1, Zfhx4, Gemin7, Gas5, Slc9a6, Zgrf1, Rtn3, Nif3l1, Insyn2b, Bscl2,
Mfsd6, Psmd6, Ano2, Bri3bp, Tmem150a, Herc3, Kcnh8, Dach2, Kcnh6, Ubr3, Rcan3, Tbpl1, Rint1, Max, Rpgrip1l, Sgpl1, Slitrk5, Cnnm3, Serpine1, Tmem126a, Atp10d, Wdr59, Fsd1l, Slc5a6, Rab2b,
Rmc1, Pcdhb4, Klhdc2, Tceal5, Yipf2, Supv3l1, Mybl1, Nop16, Tet1, Otud7b, Coro7, Eid2b, Kif26b, Phf2, Eri2, Ltk, Ube2l3, Srek1, Tmem178b, Tpd52l2, Atp6ap1l, Kbtbd7, Gspt2, Pbx3, Slc22a15,
Scn9a, Sms, Tyk2, Mrap2, Shmt2, Acvr2a, Prelid3b, Dhdds, Huwe1, Cyb5r1, Agap1, Ik, Uckl1, Dus2, Tmprss5, Kdelr1, Tubgcp2, Ccser2, Pithd1, Ppia, Sos1, Ydjc, Eif4a2, Telo2, Faim2,
Cyfip1, Eef1akmt4, Gpr101, Uba5, Prkar1a, Cdkl2, Zwint, Dnajc12, Klhdc10, Brinp3, Atat1, Copg2, Tert, Rbsn, Atad2b, Garem2, Elmod2, Cpt1c, Uba2, Mettl5, Tpp2, Sv2a, Tmc6, Rdh12, Asf1a,
Dcaf5, Abcf2, Exoc6b, Fndc3a, Gtpbp8, Polr3k, Lhfpl3, Cln3, Snx16, Idh3a, Tjp2, Ift22, Gabra1, Pnpo, Plxnb3, Cers4, Atxn10, Rnf170, Rictor, Meg3, Slc35f6, Dscaml1, Lrrfip1, Xpo5, Chuk,
Stn1, Capza1, Osbpl5, Aatf, Lmbr1, Cntn1, C1qtnf6, Tbc1d8b, Firre, Stard13, Nhs, Ppil1, Coq10a, Tcea2, Mlip, Taok3, Enpp3, Capns1, Mir22hg, Twsg1, Gart, Zfas1, Zfta, Snx22, Pcdhb16,
Snap47, Ogt, Ebpl, Fry, Ints10, Mnat1, Ankrd45, Klhl4, Ahctf1, Zdhhc16, Stim1, Syne3, Rab9b, Vstm2a, Snrnp48, Hsd17b11, Sdha, Slc18b1, Vezf1, Rdh14, Sfmbt2, Ccdc87, Castor2, Larp1b, Os9,
Tdp1, Rpa1, Rufy3, Ublcp1, Klhl12, Etv1, Rp9, Ppp1r12b, Pcdhga2, Bloc1s3, Bex3, Chd6, Prpsap1, Arid2, Cibar1, Kif7, Hgsnat, Elavl3, Cds2, Nova1, Taf4b, Rhobtb3, Anxa6, Asb8, Shc1,
Npr2, Mri1, Hmgxb3, Bex1, Zbtb7c, Aldh1b1, Arl5a, Nr1d1, Exosc2, Ftsj3, Nipsnap2, Pcdhga11, Sdr42e1, Pkia, Otub1, Brd3, Tomm34, Slc34a3, Msrb3, Exd2, Fam219b, Cask, Acad11, Hsdl2, Mapda,
Alkbh8, Mrpl39, Lman2l, Utp20, Dcun1d4, Bcl7c, Gapvd1, Atp7a, Matn2, Togaram1, Cox20, Trub2, Gltp, Wdcp, Tmem144, Dpysl3, Ndst3, Vps8, Ywhaq, Npy1r, Wrnip1, Dlat, Polr2b, Parp8, Rnpep,
Coq3, Pla2g4a, Anln, Stxbp6, Aig1, Thada, Zyx, Sytl2, Naa10, Lamc2, Jmjd4, Atxn7l1, Clasp2, Usp11, Cldn14, Brms1l, Tex9, Eif1b, Eif6, Cog5, Gpr149, Vps28, Cul5, Zer1, Pafah1b2,
Vwa5b2, Clcn3, Mphosph6, Pcnx4, Dsg2, Mir100hg, Mmab, Nfxl1, Stard7, Zcchc3, Med30, Clip3, Flot2, Qser1, Wdsub1, Slc27a2, Cc2d1a, Pccb, Def8, Prdx2, Wt1, Fut10, Asb18, Pabpn1, Zc4h2,
Vash1, Chd5, Slc25a44, Ptpdc1, Ankef1, Polr2a, Plagl1, Racgap1, Bpnt1, Mtor, Atg16l2, Pcdhac2, Lurap1, Pcdhb22, Son, Rbm43, Cracr2a, Ddx5, Camsap3, Tnrc6b, Hnmt, Map7d2, Poglut3, Nde1, Metap2,
Gtf2a1, Dmrta1, Gulp1, Gng3, Prrc1, Rlim, Hdac6, Gmps, Dpysl5, Hps6, Gosr1, Apod, Exph5, Suv39h1, Tia1, Fbxo44, Ccdc9b, Washc4, Ankrd49, Klhl1, Marchf8, Rbm27, Dnttip1, Gtf2f1, Dpysl4,
Eif4g3, Ash2l, Cbr1, Sdad1, Sod2, Slc10a7, Cited2, Fat1, Clasp1, Kiz, Uba1, Ccdc88a, Fto, Sox11, Ell2, Nop14, Myo1c, Abca1, Pigz, Tgs1, Mob3a, Hnf1b, Srsf11, Marchf2, Morc4,
Dock9, Prrc2c, Xpo1, Sri, Asl, Eif2ak4, Eya1, Rnps1, Kifbp, Galnt4, Pcdhga9, Ercc3, Btf3, Snupn, Ergic3, Trip12, Cdh10, Dleu7, Pcdhb3, Rnaseh2b, Rock1, Hspa5, Hoxd1, Lamp5, Tnfrsf9,
Magee2, Astn1, Bcas3, Clcn6, Tmem268, Gpr161, Acot10, Aloxe3, Syn3, Nat1, Nap1l3, Kat14, Faf2, Pyurf, Vcp, Ctr9, Dipk2a, Nsun4, Pcdhb17, Tspan6, Cyp27a1, Zdhhc20, Stx12, Ttc9c, Pabpc4,
Prune1, Ttll1, Tmem62, Impdh2, Cct4, Prune2, Tm9sf1, Creb1, Plrg1, Pygo1, Uprt, Ggcx, Riok1, Cdkn1c, Dis3l, Zc3hav1, Nr1d2, Rbm3, Nagk, Slc39a11, Zyg11b, Ninj1, Klhl14, Stxbp5l, Letm2,
Tmsb10, Plppr2, Stxbp5, Dhtkd1, Ehd3, Lsm3, Vps4a, Csnk1d, Tmppe, Ust, Wdr43, Cast, Plaa, Bicd1, Cand1, Gabrg2, Mon2, Efemp2, Lcp1, Rdx, Cgas, Cdadc1, Snrpn, Mmadhc, Tmem196,
Stat1, Bend4, Erlec1, Srsf6, Atad1, Fam169a, Cep78, Dhrs1, Ifngr2, Gda, Tsen15, Pstk, Marcksl1, Cdh2, Surf1, Trim32, Arfgef3, Urgcp, Tatdn3, Elavl2, Fam32a, Dnajc18, Dusp16, Sec61a2, Qrsl1,
Snrnp70, Pde3a, Rbm11, Ccdc82, Slc6a1, Ate1, Ube2h, Prim2, Rgs19, Tmem154, Evi2a, Noa1, Selenon, Onecut2, Atl3, Psmd11, Rbbp5, Mta3, Pbrm1, Pid1, Mllt11, Rpl7l1, Fabp3, Ints2, Slc37a3,
Lpin2, Nlgn3, Nipbl, Ern2, Naa16, Cend1, Tsnax, Guf1, Dlg3, Sh3bp5, Ralgapa1, Cdc25a, Cep97, Gnl3l, Atic, Kdm5b, Mid2, Ppp6r3, Stxbp2, Cmip, Wdr24, Lonrf3, Scfd1, Ireb2, Thyn1,
Krt1, Stx7, Dhx57, Man1b1, Dgkg, Rptor, B4galt7, Hgs, Klhl9, Mpdz, Prnp, Sccpdh, Ccdc148, Tctn3, Slitrk4, Fbxo34, Atp6ap1, Fgfr4, Sass6, Arsb, Olfm3, Clgn, Vill, Kpna2, Nck2,
Dmxl2, Pou4f1, Tgfb1i1, Sugp1, Islr2, Tmem74, Acp2, Sord, Unc45a, Prkacb, Bptf, Xpa, Mtcp1, Luc7l3, Rtn4ip1, Scml2, Tusc1, Stum, Ss18, Isl1, Hnrnph2, Rit2, Sf3a1, Spryd4, Cd82,
Zfp30, Ggact, Scaper, Tmc3, Fam117b, Nexmif, Slc45a3, Plekhm3, Cbx4, Strip1, Ankrd42, Caprin2, Epm2aip1, Cpeb3, Kmt5b, Gstm4, Galnt16, Nkx2-2, Msrb2, Rnf135, Topbp1, Zdhhc5, Gdpd1, Faf1, Myl6b,
Pcsk1, Nudt13, Hcn3, Nelfb, Diaph1, Slc25a36, Mcu, Dck, Lrrtm4, Dgka, Rogdi, Rbm41, Bmi1, Gdap1l1, Polr1a, Hexim1, Txndc16, Bag2, Bbs1, Ap3s2, Tmem245, Incenp, Armh4, Pde4d, Sf3b2,
Hars2, Sirt2, Farsb, Gpsm2, Magi3, Lhfpl5, Usp54, Kdm6b, Rgmb, Traf6, Arhgef18, Pgd, Gap43, Gdi1, Pja1, Sec23b, Thnsl1, Epm2a, Tmx4, Ankrd12, Dlg5, Klhl35, Itgav, Arfgap3, Pcdha7,
Pcdha8, Cip2a, Pcgf2, Trim26, Pcdh20, P2ry1, Washc5, Kpna4, Samd14, Nol3, Resf1, Lgi1, Grik4, Pik3cg, Faah, Pkd1l3, Manf, Nt5c2, Amd1, Nudt12, Grm8, Siral2, Snx1, Bphl, Aff4,
Rag1, Cntn6, Stag2, Tmem101, Grhpr, Mapk8ip2, Rtl8a, Prmt5, Mrgpre, Dnal1, Mfn1, Mdn1, Slc25a51, Prkcq, Slitrk3, Dgcr2, Fah, Pak3, Ints8, Dnm1l, Phip, Zscan18, Eif2ak1, Pnma3, Slco4c1,
Tmem150c, Hook2, Copb1, Naa25, Rbmxl1, Kndc1, Oxtr, Asb13, Zfp37, Gpkow, Pcdha2, Tlcd5, Rufy1, Anapc2, Emilin2, Tnfrsf11b, Cd163, Cse1l, Nhlrc2, Fancg, Zdbf2, Lratd1, Man2b1, Akr1a1, Maged2,
Trappc9, Slc9b2, Gng11, Snx12, Htr2c, Pcdhb19, Dis3, Folh1, Dmxl1, Fam3a, Zdhhc2, Nudt1, Rab3gap2, Blcap, Got1, Tbccd1, Nup155, Emx2os, Commd2, Creb3l2, Spice1, Tmem9, Aida, Rab22a, Acox3,
Smchd1, Tmx1, Ddc, Cblb, Prkn, Hjurp, Tmem126b, Dicer1, Armcx5, Zfp64, Prkdc, Nfe2l3, Hdac1, Il12rb1, Txndc15, Cpox, Kazald1, Sycp2l, Trpv2, Endog, Sulf2, Ap3d1, Slc5a5, Obi1, Limk2,
Bmerb1, Commd7, Tmem200a, Gfra4, Tmub1, Ctps2, Rnf26, Zkscan5, Tnfrsf13c, Lrp2bp, Ctsl, Pcdh10, Eif3a, Csnk1a1, Xpot, S100b, Zscan29, Ccs, Nsfl1c, Ppp6c, Klhl7, Phf8, Neo1, Zfand6, Krt20,
Tmem130, Rragb, Isoc1, Dubr, Pogz, Mecp2, Ccdc177, Trim66, Pask, Gprasp2, Mbip, Sos2, Cdkl3, Cntrl, Ascc2, Pelp1, Atp6v1a, Pspc1, Mtus1, Timp2, Fnta, Tbcb, Selenoo, Nek7, Lancl2,
Tnks, Nfya, Igsf10, Ppox, Lbh, Ift54, Rbbp8, Tapbpl, Bub3, Nipsnap1, Map2k4, Sav1, Vdac3, Cntnap2, Erap1, Marveld1, Uros, Ptprh, Ypel4, Fbxo25, Reep3, Pdcl, Tmtc4, Tsr2, Pik3ip1,
Lyrm1, Cdip1, Abca7, Aldh3a2, Tcerg1, Abhd14b, Bbs7, Slco5a1, Rgsl1, Echdc2, Tvp23a, Cep350, Frs2, Trim7, Cttn, Asxl1, Cd99l2, Lipe, Psme1, Lemd3, Stt3a, Rnasel, Sec22c, Atp11a, Nceh1,
F8, Simc1, Slc9a7, Ube3a, Polr3f, Hyal2, Nup133, Rad51ap1, Wdfy3, Ankfy1, Pcdhb7, Dctn4, Cys1, Timm22, Dcbld1, Gaa, Cyp4x1, Top3a, Prkra, Pex1, Rasgrf1, Twf1, Nemf, Iars2, Phyh,
Stx16, Klc1, Gnptab, Dbr1, Ppfia2, Enpp1, Galnt6, Gpat4, Gpr135, Nap1l2, Actr10, Pcdh15, Map3k4, Tube1, Ppp1r3f, Alg9, Usp29, Fgd4, Ndfip1, Slc25a11, Eloa, Gpd2, Tra2a, Tmem183a, Tac1,
Dctn5, Glb1, Enpp6, Nudcd3, Ep300, Erc1, Irf2, Lrrc55, Agbl4, Slit2, Eid1, Wdr6, Paf1, Pex11b, Tspyl4, Pvt1, Phlpp2, Mnt, Net1, Oxnad1, Snx4, Pxk, Pou6f2, Tcp11l1, Myo16,
Marcks, N4bp2, Glrx, Cacna2d2, Stat5b, Tceal9, Dpp6, Lama2, Gle1, Hes6, Pnma2, Galns, Fbxo28, Dcx, Dixdc1, Pafah1b1, Lca5, Prkar1b, Tpbg, Ncor1, Ercc8, P2rx4, Fkbp14, Runx2, Nfe2l2,
Ctxn2, Pcdha5, Ralgps1, Phf6, Trpc7, Mesd, Nmt1, Ptprr, Rfx5, Cul7, Tubgcp3, Mbtps2, Fuom, Adgrl2, Dgke, Sap130, Col9a2, Gstcd, Igsf3, Appbp2, Apex1, Omg, Gbf1, Rad51d, Letm1,
Ube2e1, Gfpt1, Ilk, Ubxn7, Trappc1, Stmn2, Susd1, Tcf12, Rdh11, Tcp11l2, Uhmk1, Klhl11, Trip4, Fyco1, Cgrrf1, Lin9, Lrrc41, Gkap1, Ahi1, Rab34, Cacna2d1, Kat2b, Pcdh19, Flot1, Asns,
Trmt2b, Skap2, Xrcc5, Ccdc39, Sh3bgrl, Syt5, Acsl5, Cfap410, Map2, Mlh3, Ralyl, Psme2, Gprasp1, Htr5a, Ets2, Npat, Amacr, Tubd1, Magee1, Prkar2a, Taf2, Gtf3c3, Parp11, Tmtc2, Slc26a6,
Gtf2e1, Meis1, Stimate, Mdh2, Ptpn9, Usp22, Wiz, Cdc73, Psmd1, Plk4, Copa, Ccdc126, Mid1, Ar, Nicn1, Sh3yl1, Sgcb, Grip1, Elp3, Zdhhc21, Onecut1, Gng4, Crebl2, Lpcat2, Cep120,
Pcm1, Poglut1, Slc35g2, Itprid2, Trappc13, Slc35e3, Lin28b, Lsamp, Mtrr, Rabgap1, Elovl4, Rnf123, Gigyf2, Pcdhb18, Slc12a6, Ahcy, Pcyt1b, Lnp1, Jtb, Slc39a6, Senp6, Nckap5, Golph3l, Nts, Spmip7,
Smarca2, Exog, Pcdhb15, Ccdc32, Nalcn, Prob1, Ddias, Bcl11a, Dph3, Serinc1, Tspan15, Fam53c, Nr3c2, Spint2, Smyd2, Lad1, Flnc, Trap1, Anapc1, Scg5, Rrm2b, Morf4l1, Gpr22, Csrnp3, Armcx2,
Fibin, Strada, Srprb, Pdgfc, Vps37d, Piezo2, Nt5c, Prps1, Ikzf2, Chl1, Atl1, Slc25a13, Fbxo7, Atp6v1b2, Dzip1, Plekhs1, Ndst4, Prmt2, Zbtb6, Robo1, Tcof1, Setx, Triqk, Stx18, Grid2,
Ywhae, Pabpc1l2b, Slc22a17, Nim1k, Pcdha11, Trmt112, Phf20, Ndc1, Syt4, Kcnq1ot1, Eda2r, Fastkd1, Insm1, Pcdhb13, Fkbp15, Aifm2, Fadd, Fbxo10, Ano7, Arl5c, Rnasek, Strip2, Ccdc50, Arpc5, Cd2bp2,
Fam185a, B3galnt1, Aph1b, Nf1, Uspl1, Eif1ax, Tmem177, Tbkbp1, Vmac, Nbdy, Bcap31, Xpnpep1, Slc6a15, Ppp1r3e, Taf15, Snd1

Set: Genes Up-Regulated In The Striatum Of zQ175 Neo- Mice Vs WT GSE123657
Study: GSE123657
